Gene set: BRD-A06352508_SB 218078_HEPG2_6.0_h_10.0_um
Species: Homo sapiens
Database: Harmonizome dataset LINCS L1000 CMAP Signatures of Differentially Expressed Genes for Small Molecules
Set type: small molecule perturbation
Association: gene-small molecule associations by differential expression of gene following small molecule perturbation
Measurement: gene expression by L1000 assay

Increased expression (131):
- OSBPL1A (oxysterol binding protein like 1A)
- LST1 (leukocyte specific transcript 1)
- SMC1A (structural maintenance of chromosomes 1A)
- WARS1 (tryptophanyl-tRNA synthetase 1)
- SOCS2 (suppressor of cytokine signaling 2)
- CELF2 (CUGBP Elav-like family member 2)
- PLAAT4 (phospholipase A and acyltransferase 4)
- MT1E (metallothionein 1E)
- PTGS1 (prostaglandin-endoperoxide synthase 1)
- LDHB (lactate dehydrogenase B)
- COL11A1 (collagen type XI alpha 1 chain)
- NDP (norrin cystine knot growth factor NDP)
- EXPH5 (exophilin 5)
- AIF1 (allograft inflammatory factor 1)
- THY1 (Thy-1 cell surface antigen)
- ASPN (asporin)
- CRABP2 (cellular retinoic acid binding protein 2)
- ALDH5A1 (aldehyde dehydrogenase 5 family member A1)
- VAMP3 (vesicle associated membrane protein 3)
- MACROH2A1 (macroH2A.1 histone)
- ESR1 (estrogen receptor 1)
- NTRK2 (neurotrophic receptor tyrosine kinase 2)
- GADD45A (growth arrest and DNA damage inducible alpha)
- CYBB (cytochrome b-245 beta chain)
- SPINT2 (serine peptidase inhibitor, Kunitz type 2)
- FCGR3B (Fc gamma receptor IIIb)
- CLMN (calmin)
- CYP1B1 (cytochrome P450 family 1 subfamily B member 1)
- PLAT (plasminogen activator, tissue type)
- RASA4 (RAS p21 protein activator 4)
- ADD3 (adducin 3)
- CST6 (cystatin E/M)
- GPM6A (glycoprotein M6A)
- CD24 (CD24 molecule)
- IGFBP5 (insulin like growth factor binding protein 5)
- IGFBP7 (insulin like growth factor binding protein 7)
- PTGIS (prostaglandin I2 synthase)
- MMP11 (matrix metallopeptidase 11)
- NT5E (5'-nucleotidase ecto)
- COL1A1 (collagen type I alpha 1 chain)
- IL1RN (interleukin 1 receptor antagonist)
- KIF5C (kinesin family member 5C)
- ST6GALNAC2 (ST6 N-acetylgalactosaminide alpha-2,6-sialyltransferase 2)
- S100A9 (S100 calcium binding protein A9)
- LYZ (lysozyme)
- KRT6B (keratin 6B)
- CLIC4 (CLIC family member 4)
- KRT19 (keratin 19)
- COL10A1 (collagen type X alpha 1 chain)
- 1060P11.3
- TPD52 (tumor protein D52)
- IL32 (interleukin 32)
- NUDT21 (nudix hydrolase 21)
- REG1A (regenerating family member 1 alpha)
- EHF (ETS homologous factor)
- HBB (hemoglobin subunit beta)
- XIST (X inactive specific transcript)
- MAP7 (microtubule associated protein 7)
- FGFR3 (fibroblast growth factor receptor 3)
- PLAC8 (placenta associated 8)
- FUBP1 (far upstream element binding protein 1)
- AHNAK2 (AHNAK nucleoprotein 2)
- BHLHE41 (basic helix-loop-helix family member e41)
- DNAJC6 (DnaJ heat shock protein family (Hsp40) member C6)
- SULF1 (sulfatase 1)
- THBS2 (thrombospondin 2)
- HLA-DQA1 (major histocompatibility complex, class II, DQ alpha 1)
- GALNT3 (polypeptide N-acetylgalactosaminyltransferase 3)
- ATF3 (activating transcription factor 3)
- NPIPB3 (nuclear pore complex interacting protein family member B3)
- CALD1 (caldesmon 1)
- SPON1 (spondin 1)
- IKZF1 (IKAROS family zinc finger 1)
- SCG5 (secretogranin V)
- FUT9 (fucosyltransferase 9)
- SESN1 (sestrin 1)
- ESRP1 (epithelial splicing regulatory protein 1)
- RSRP1 (arginine and serine rich protein 1)
- CXCL10 (C-X-C motif chemokine ligand 10)
- DCN (decorin)
- BTG2 (BTG anti-proliferation factor 2)
- TMEM158 (transmembrane protein 158)
- FAP (fibroblast activation protein alpha)
- CD14 (CD14 molecule)
- KLF9 (KLF transcription factor 9)
- ZMAT3 (zinc finger matrin-type 3)
- TIMP3 (TIMP metallopeptidase inhibitor 3)
- EPCAM (epithelial cell adhesion molecule)
- EREG (epiregulin)
- LMO3 (LIM domain only 3)
- TMEM45A (transmembrane protein 45A)
- MYOF (myoferlin)
- MICAL2 (microtubule associated monooxygenase, calponin and LIM domain containing 2)
- CDH1 (cadherin 1)
- DKK3 (dickkopf Wnt signaling pathway inhibitor 3)
- CDC42EP3 (CDC42 effector protein 3)
- CHI3L1 (chitinase 3 like 1)
- PBX3 (PBX homeobox 3)
- GJA1 (gap junction protein alpha 1)
- TFF1 (trefoil factor 1)
- VTCN1 (V-set domain containing T cell activation inhibitor 1)
- CXCR4 (C-X-C motif chemokine receptor 4)
- EIF2S3 (eukaryotic translation initiation factor 2 subunit gamma)
- FHL1 (four and a half LIM domains 1)
- PLAUR (plasminogen activator, urokinase receptor)
- RGCC (regulator of cell cycle)
- CXADR (CXADR cell adhesion molecule)
- SOX9 (SRY-box transcription factor 9)
- PLAAT3 (phospholipase A and acyltransferase 3)
- PECAM1 (platelet and endothelial cell adhesion molecule 1)
- ZDHHC11 (zDHHC palmitoyltransferase 11)
- TM4SF1 (transmembrane 4 L six family member 1)
- EVI2A (ecotropic viral integration site 2A)
- SH3BGRL (SH3 domain binding glutamate rich protein like)
- SCPEP1 (serine carboxypeptidase 1)
- MCTP1 (multiple C2 and transmembrane domain containing 1)
- F3 (coagulation factor III, tissue factor)
- PODXL (podocalyxin like)
- SERPINA1 (serpin family A member 1)
- PLAU (plasminogen activator, urokinase)
- YWHAZ (tyrosine 3-monooxygenase/tryptophan 5-monooxygenase activation protein zeta)
- GLUL (glutamate-ammonia ligase)
- PEA15 (proliferation and apoptosis adaptor protein 15)
- GRIA2 (glutamate ionotropic receptor AMPA type subunit 2)
- SLC35E2B (solute carrier family 35 member E2B)
- CD86 (CD86 molecule)
- PRKAR2B (protein kinase cAMP-dependent type II regulatory subunit beta)
- IFITM1 (interferon induced transmembrane protein 1)
- ATP6V1H (ATPase H+ transporting V1 subunit H)
- ALOX5 (arachidonate 5-lipoxygenase)
- TCN1 (transcobalamin 1)

Decreased expression (99):
- ATF5 (activating transcription factor 5)
- PRPF4 (pre-mRNA splicing tri-snRNP complex factor PRPF4)
- CEBPA (CCAAT enhancer binding protein alpha)
- EIF5A (eukaryotic translation initiation factor 5A)
- CCNA2 (cyclin A2)
- AKR1C2 (aldo-keto reductase family 1 member C2)
- NEDD9 (neural precursor cell expressed, developmentally down-regulated 9)
- SLIT2 (slit guidance ligand 2)
- HSPH1 (heat shock protein family H (Hsp110) member 1)
- ELP1 (elongator acetyltransferase complex subunit 1)
- BAZ1A (bromodomain adjacent to zinc finger domain 1A)
- IMPA2 (inositol monophosphatase 2)
- MSX1 (msh homeobox 1)
- CDC25B (cell division cycle 25B)
- DDX3Y (DEAD-box helicase 3 Y-linked)
- DDX39A (DExD-box helicase 39A)
- FGFR1 (fibroblast growth factor receptor 1)
- CEMIP2 (cell migration inducing hyaluronidase 2)
- POLE2 (DNA polymerase epsilon 2, accessory subunit)
- DHRS2 (dehydrogenase/reductase 2)
- AOPEP (aminopeptidase O (putative))
- KDM3A (lysine demethylase 3A)
- CDC25A (cell division cycle 25A)
- TSC22D2 (TSC22 domain family member 2)
- STXBP6 (syntaxin binding protein 6)
- EIF1AY (eukaryotic translation initiation factor 1A Y-linked)
- SLC16A3 (solute carrier family 16 member 3)
- SNRPE (small nuclear ribonucleoprotein polypeptide E)
- CKAP4 (cytoskeleton associated protein 4)
- IGKV1-5 (immunoglobulin kappa variable 1-5)
- PACSIN3 (protein kinase C and casein kinase substrate in neurons 3)
- S100P (S100 calcium binding protein P)
- ANGPT1 (angiopoietin 1)
- PPP2R3C (protein phosphatase 2 regulatory subunit B''gamma)
- AKR1C1 (aldo-keto reductase family 1 member C1)
- RHOB (ras homolog family member B)
- SVIL (supervillin)
- HPCAL1 (hippocalcin like 1)
- CSRP1 (cysteine and glycine rich protein 1)
- TENT5C (terminal nucleotidyltransferase 5C)
- ICAM2 (intercellular adhesion molecule 2)
- RPL38 (ribosomal protein L38)
- JPT1 (Jupiter microtubule associated homolog 1)
- HSPA1A (heat shock protein family A (Hsp70) member 1A)
- NUP98 (nucleoporin 98 and 96 precursor)
- ZMYM2 (zinc finger MYM-type containing 2)
- RGS3 (regulator of G protein signaling 3)
- TGFBR2 (transforming growth factor beta receptor 2)
- KDM5D (lysine demethylase 5D)
- RGS16 (regulator of G protein signaling 16)
- TBL1X (transducin beta like 1 X-linked)
- IGFBP4 (insulin like growth factor binding protein 4)
- RAB5C (RAB5C, member RAS oncogene family)
- H2AX (H2A.X variant histone)
- GRWD1 (glutamate rich WD repeat containing 1)
- FGB (fibrinogen beta chain)
- CASP7 (caspase 7)
- PAPSS2 (3'-phosphoadenosine 5'-phosphosulfate synthase 2)
- ID2 (inhibitor of DNA binding 2)
- TP53BP2 (tumor protein p53 binding protein 2)
- ADGRG2 (adhesion G protein-coupled receptor G2)
- HSPA8 (heat shock protein family A (Hsp70) member 8)
- CMAHP (cytidine monophospho-N-acetylneuraminic acid hydroxylase, pseudogene)
- EIF4B (eukaryotic translation initiation factor 4B)
- SERPINB2 (serpin family B member 2)
- COL4A5 (collagen type IV alpha 5 chain)
- MELK (maternal embryonic leucine zipper kinase)
- SMURF2 (SMAD specific E3 ubiquitin protein ligase 2)
- DNAJB1 (DnaJ heat shock protein family (Hsp40) member B1)
- REEP1 (receptor accessory protein 1)
- COL2A1 (collagen type II alpha 1 chain)
- GNE (glucosamine (UDP-N-acetyl)-2-epimerase/N-acetylmannosamine kinase)
- AQP3 (aquaporin 3 (Gill blood group))
- RPS11 (ribosomal protein S11)
- AKR1B10 (aldo-keto reductase family 1 member B10)
- JMJD6 (jumonji domain containing 6, arginine demethylase and lysine hydroxylase)
- HMGCS1 (3-hydroxy-3-methylglutaryl-CoA synthase 1)
- CYTL1 (cytokine like 1)
- EZH2 (enhancer of zeste 2 polycomb repressive complex 2 subunit)
- HSPB8 (heat shock protein family B (small) member 8)
- TRIM2 (tripartite motif containing 2)
- RPL37A (ribosomal protein L37a)
- GABBR2 (gamma-aminobutyric acid type B receptor subunit 2)
- DLC1 (DLC1 Rho GTPase activating protein)
- RBPMS (RNA binding protein, mRNA processing factor)
- HILPDA (hypoxia inducible lipid droplet associated)
- FGG (fibrinogen gamma chain)
- HES1 (hes family bHLH transcription factor 1)
- RBP4 (retinol binding protein 4)
- NR2F2 (nuclear receptor subfamily 2 group F member 2)
- ATP1B1 (ATPase Na+/K+ transporting subunit beta 1)
- PROM1 (prominin 1)
- TNFRSF1A (TNF receptor superfamily member 1A)
- ERBB2 (erb-b2 receptor tyrosine kinase 2)
- IGHD (immunoglobulin heavy constant delta)
- APOBEC3B (apolipoprotein B mRNA editing enzyme catalytic subunit 3B)
- STOM (stomatin)
- TBC1D4 (TBC1 domain family member 4)
- ARFIP2 (ARF interacting protein 2)
